Perturbed factor: SMAD3 (DataSet_01_352)
Organism: Homo sapiens
Source: KnockTF
Method: differential expression after knockdown or knockout of a transcription factor or cofactor; direction is not given

Most changed genes, in the source's order (500):
KRT4 LY6D COXFA4L3 SYT8 ITGB6 ALDH3A1 PODXL SLC25A24 SEMA3C RHOV IL1A AKAP12 AMER2 FUT8 UBE2V2 GDF15 PTK7 WNT10A RARG THBS1 SNRPE GALNT1 EPHX1 PTPRK BSG
CEBPA CETN3 GBP3 RGS2 MATR3 NBPF4 TGM2 APOD PNPLA7 PSMA2 NEK7 CLU CCDC102A PDCD10 ZNF267 AMPD1 TFRC DKK1 CALM2 GPR87 MRPL33 GLRX UBE2T IL1B SOX2
HIGD1A SCP2 STARD10 SUGT1 GLMN C12orf42 MRPL42 EIF4E KPNA4 RPL26 SMAD3 S100P PNPT1 CTAG2 RAD23B VIM ICE1 HSPH1 RPS27L TGFBI EHD2 RPS3A MTURN MRPS33 TWF1
CTAG1B SLC9A8 UBE4A LSM3 PRNP GLIPR1 ISYNA1 B2M DPM3 RTTN PPP1CC SPINK2 SSBP1 MTPN TMEM64 MED31 RNF6 CHORDC1 VPS29 MARCKSL1 GPC1 KLK10 VPS26A MMP1 PFDN4
TRMT13 CAPNS1 DAPK2 NCOA7 CEACAM1 CPOX DEFB1 DDX21 DCTN4 TTC27 TEFM GFPT2 RND3 CTSD ZBED2 DDX1 SIRT6 TMEM126A TLNRD1 KYAT3 TRIM55 RPS24 RAB32 SLC20A1 EEF1E1
MNAT1 PPP1R12B ZNF580 AMIGO2 NCF2 TEX30 SLC25A46 CD55 CWC15 TRIP6 CBX1 ALG14 SNX2 STX8 PITX1 ABCE1 ADAMTS13 PSMC6 KRT10 CREB5 STAT1 ADAM9 ABTB2 ARL6IP5 SEC24B
SEC14L1 EREG CHMP5 MTF2 FAM110B KLK11 MCC UQCRB OGDH DNAJC14 AIM2 ZNF23 ZMPSTE24 GEMIN6 DNTTIP2 TMEM106B GNPNAT1 FGD6 PDE8A RNF167 TM9SF3 RBM39 GIPC1 ANKRD23 SLC27A2
CRIPT SEC61G BCLAF1 NFYB DEAF1 TCEAL9 KRT15 STOM YAE1 PRPF40A AKR1B10 PEX3 SSH3 EYA2 SRGN SHQ1 ATP5PF RYK STEAP1 TNNT1 PER1 BLZF1 PODN FOXM1 CALR
C1orf56 CCDC91 GLCE MGST2 C18orf32 PLD2 ZNG1A LY6E GOLM2 KIFC3 WNT7B CD82 SMC4 PTPRF ACBD3 CLK1 SNAI2 SACM1L PNPLA6 OTULINL BET1 ZNF185 TRAM1 PLAC8 ACYP1
ATP5PD CYSTM1 FBXO28 MED23 MDK SSBP2 ZNF202 THEM6 PTRH2 GATM STX3 RAP1B GPC3 PPP1R12A GLTP RPAP3 BTBD2 ORMDL2 UAP1 RPL32 PABIR2 RBPMS SPEF1 TNFAIP2 EIF5A
NOL11 RBL1 NEK4 RNF38 SCD ZBTB7A RPS7 CREM SNHG1 LINGO1 DDX47 MRPL35 COQ3 RAP1A INTS12 RPS6KB1 LMO4 RPS26 MRPL13 DGCR5 SUB1 IFRD1 WWP1 LOC221710 SCOC
NT5C3A ALDH7A1 MIA2 TRAFD1 ABI1 FMNL1 ZFP36L1 SH3TC1 EPDR1 PSMA3 HMGA2 COPS4 UBE2W GAMT FOSL2 SRPK1 ASPSCR1 RBP1 PLAG1 SLITRK6 UBLCP1 ZMIZ2 DRG1 WFDC2 CLUL1
NTRK3 DAD1 GPER1 OSGIN1 ATP6AP2 IL33R TXN POLR2L SLC2A4RG SEMA4B ZNF552 POLL MTIF2 MXD3 NUP205 FLI1 CLDN1 LETM2 ZNF628 ZZZ3 BCAR3 CKB NARS1 ZCCHC10 APH1A
SAPCD2 PLAUR CENPT STARD4 ADIRF STAMBP HPGD ITGB3BP ATP5MC2 KLHL42 H1-10 GEMIN2 NECAP1 SELENOK GALNT10 PBDC1 HMG20B GOLT1B G3BP2 TAF9 IMPA2 UGP2 RMI1 WDFY1 ERF
CORIN SMARCD3 SLC16A5 ZFR MOSPD3 MOV10 CTNNBIP1 ZNF488 MARVELD2 C1RL SHC1 TPBG USP14 SNRPG IL1RN CDK2AP2 ST13 GZF1 SDCBP TMEM53 ZNF277 PRKCSH VRK1 ALCAM NETO2
ETF1 VPS8 ODR4 EFR3A RNF207 CDC42SE1 CIAO3 VPS72 PTPRJ ARHGEF17 ADAMTS1 TSPAN15 STRN3 METTL25B MANSC1 OTUD4 UBE2B HSPE1 RRM1 FSCN1 TAGLN2 ATP6V0C NUDT18 VPS52 FKBP8
CMSS1 CROCC PSMD2 ADH7 CDKN2C COL4A6 NCOA4 ACY1 SNX14 CDH6 TAPBP FAM234A S100A9 SNCG EIF5 TGFBR1 PPME1 DPY19L1 SOD2 EVA1C SBDS PADI3 TNNI2 CLTC RARS1
TJP1 ENTPD6 PLD3 PPIG ZHX3 CALCOCO1 MAN2A1 HACD1 MPZL2 PPP1R8 ARHGAP18 GLUL PINK1 PLS3 AKT1S1 GHITM DEK L3HYPDH CNOT12 CMC2 AP2S1 MLF2 BLVRB MRPL10 BCAP29
CDC42SE2 FBXW11 MYBL2 UBQLN1 KIFC2 HMGA1 MCFD2 LEMD3 ZNF274 TROAP HMGB1 CD44 ARHGEF16 PWWP2B JAG2 ZCCHC17 CYRIB UPF2 LAP3 CST3 SNX19 MSX1 C1orf52 ARF4 LRP5
NID2 KLHL25 PHF19 ZWILCH LRFN4 LTBR RSU1 H3-3B GRTP1 C1QTNF6 PLEK2 METAP2 FGFR1OP2 RABAC1 PGCKA1 FAM20B SF1 TARDBP GLIS2 ZCCHC9 SP110 MUC1 IFIT1 THYN1 PTMS
